Organism: Homo sapiens
Source: Enrichr library Proteomics Drug Atlas 2023
Set type: proteins whose abundance changes after treatment with a compound
Resource: https://www.nature.com/articles/s41587-022-01539-0

Up-regulated or higher (144):
- ACTBL2 (actin beta like 2)
- ADGRV1 (adhesion G protein-coupled receptor V1)
- AKAP12 (A-kinase anchoring protein 12)
- AKNA (AT-hook transcription factor)
- ALKBH7 (alkB homolog 7, RNA demethylase)
- ALMS1 (ALMS1 centrosome and basal body associated protein)
- ANTXR1 (ANTXR cell adhesion molecule 1)
- APLP1 (amyloid beta precursor like protein 1)
- ARHGAP22 (Rho GTPase activating protein 22)
- ARHGAP44 (Rho GTPase activating protein 44)
- ASPM (assembly factor for spindle microtubules)
- ATP23 (ATP23 metallopeptidase and ATP synthase assembly factor homolog)
- ATPSCKMT (ATP synthase c subunit lysine N-methyltransferase)
- AZGP1 (alpha-2-glycoprotein 1, zinc-binding)
- B2M (beta-2-microglobulin)
- BBS9 (Bardet-Biedl syndrome 9)
- BCL3 (BCL3 transcription coactivator)
- BICRA (BRD4 interacting chromatin remodeling complex associated protein)
- BLOC1S3 (biogenesis of lysosomal organelles complex 1 subunit 3)
- BLOC1S5 (biogenesis of lysosomal organelles complex 1 subunit 5)
- CCDC57 (coiled-coil domain containing 57)
- CCDC66 (coiled-coil domain containing 66)
- CCDC85C (coiled-coil domain containing 85C)
- CCNB2 (cyclin B2)
- CDC25C (cell division cycle 25C)
- CDK6 (cyclin dependent kinase 6)
- CDKN3 (cyclin dependent kinase inhibitor 3)
- CENPT (centromere protein T)
- CEP55 (centrosomal protein 55)
- CLASP1 (cytoplasmic linker associated protein 1)
- CLNS1A (chloride nucleotide-sensitive channel 1A)
- CYBRD1 (cytochrome b reductase 1)
- DCAF16 (DDB1 and CUL4 associated factor 16)
- DLGAP5 (DLG associated protein 5)
- DNA2 (DNA replication helicase/nuclease 2)
- DNAL4 (dynein axonemal light chain 4)
- DRC4 (dynein regulatory complex subunit 4)
- DUSP22 (dual specificity phosphatase 22)
- DUSP6 (dual specificity phosphatase 6)
- E2F2 (E2F transcription factor 2)
- ENO1 (enolase 1)
- ENTPD7 (ectonucleoside triphosphate diphosphohydrolase 7)
- FAM89A (family with sequence similarity 89 member A)
- FANCL (FA complementation group L)
- FCHO1 (FCH and mu domain containing endocytic adaptor 1)
- GAREM1 (GRB2 associated regulator of MAPK1 subtype 1)
- GINS2 (GINS complex subunit 2)
- GPR161 (G protein-coupled receptor 161)
- GREB1 (growth regulating estrogen receptor binding 1)
- GTF3C6 (general transcription factor IIIC subunit 6)
- H3C1 (H3 clustered histone 1)
- HAS3 (hyaluronan synthase 3)
- HAUS7 (HAUS augmin like complex subunit 7)
- HEMK2 (HemK methyltransferase 2, ETF1 glutamine and histone H4 lysine)
- HIPK1 (homeodomain interacting protein kinase 1)
- HMMR (hyaluronan mediated motility receptor)
- ING5 (inhibitor of growth family member 5)
- IPMK (inositol polyphosphate multikinase)
- ITGAM (integrin subunit alpha M)
- JARID2 (jumonji and AT-rich interaction domain containing 2)
- KIAA1586 (KIAA1586)
- KMT2B (lysine methyltransferase 2B)
- KNSTRN (kinetochore localized astrin (SPAG5) binding protein)
- KPNA2 (karyopherin subunit alpha 2)
- LMOD1 (leiomodin 1)
- LRRC7 (leucine rich repeat containing 7)
- LRRFIP1 (LRR binding FLII interacting protein 1)
- LTBP1 (latent transforming growth factor beta binding protein 1)
- MAD2L1 (mitotic arrest deficient 2 like 1)
- MALSU1 (mitochondrial assembly of ribosomal large subunit 1)
- MAPK8 (mitogen-activated protein kinase 8)
- MCM9 (minichromosome maintenance 9 homologous recombination repair factor)
- MDM4 (MDM4 regulator of p53)
- MINDY2 (MINDY lysine 48 deubiquitinase 2)
- MIS18BP1 (MIS18 binding protein 1)
- MLPH (melanophilin)
- MMACHC (metabolism of cobalamin associated C)
- MMADHC (metabolism of cobalamin associated D)
- MRFAP1 (Morf4 family associated protein 1)
- MT2A (metallothionein 2A)
- MTUS1 (microtubule associated scaffold protein 1)
- MYO15A (myosin XVA)
- N4BP3 (NEDD4 binding protein 3)
- NADK (NAD kinase)
- NES (nestin)
- NEU3 (neuraminidase 3)
- NFIX (nuclear factor I X)
- NOVA1 (NOVA alternative splicing regulator 1)
- NPHP1 (nephrocystin 1)
- NPHP3 (nephrocystin 3)
- NR1D2 (nuclear receptor subfamily 1 group D member 2)
- OBI1 (ORC ubiquitin ligase 1)
- ODC1 (ornithine decarboxylase 1)
- OIP5 (Opa interacting protein 5)
- PAIP2 (poly(A) binding protein interacting protein 2)
- PARPBP (PARP1 binding protein)
- PIP (prolactin induced protein)
- PLCB4 (phospholipase C beta 4)
- PPP3CB (protein phosphatase 3 catalytic subunit beta)
- PRXL2C (peroxiredoxin like 2C)
- PTPDC1 (protein tyrosine phosphatase domain containing 1)
- RBM4B (RNA binding motif protein 4B)
- RGN (regucalcin)
- RNASEH2C (ribonuclease H2 subunit C)
- RNF145 (ring finger protein 145)
- ROGDI (rogdi atypical leucine zipper)
- RUNDC1 (RUN domain containing 1)
- RUSC2 (RUN and SH3 domain containing 2)
- RWDD1 (RWD domain containing 1)
- SBSN (suprabasin)
- SCARA3 (scavenger receptor class A member 3)
- SET (SET nuclear proto-oncogene)
- SH2B3 (SH2B adaptor protein 3)
- SIPA1L2 (signal induced proliferation associated 1 like 2)
- SPRED2 (sprouty related EVH1 domain containing 2)
- SRRD (SRR1 domain containing)
- STK25 (serine/threonine kinase 25)
- SUMO1 (small ubiquitin like modifier 1)
- SYN2 (synapsin II)
- TBC1D30 (TBC1 domain family member 30)
- TEN1 (TEN1 subunit of CST complex)
- TFAP2E (transcription factor AP-2 epsilon)
- THAP1 (THAP domain containing 1)
- TIMM9 (translocase of inner mitochondrial membrane 9)
- TLE1 (TLE family member 1, transcriptional corepressor)
- TMLHE (trimethyllysine hydroxylase, epsilon)
- TRAK2 (trafficking kinesin protein 2)
- TRIB1 (tribbles pseudokinase 1)
- TRIM11 (tripartite motif containing 11)
- TRIM44 (TRIM family member 44)
- TROAP (trophinin associated protein)
- UCK2 (uridine-cytidine kinase 2)
- UHRF1 (ubiquitin like with PHD and ring finger domains 1)
- USB1 (U6 snRNA biogenesis phosphodiesterase 1)
- USP43 (ubiquitin specific peptidase 43)
- USP6NL (USP6 N-terminal like)
- WEE1 (WEE1 G2 checkpoint kinase)
- XBP1 (X-box binding protein 1)
- ZBTB38 (zinc finger and BTB domain containing 38)
- ZKSCAN8 (zinc finger with KRAB and SCAN domains 8)
- ZNF320 (zinc finger protein 320)
- ZNF593 (zinc finger protein 593)
- ZSWIM7 (zinc finger SWIM-type containing 7)
- ZUP1 (zinc finger containing ubiquitin peptidase 1)

Down-regulated or lower (146):
HAL, TCOF1, APOE, ZFHX2, GRAMD2B, VTN, S100A11, TANK, SLC25A44, FTH1, ANO8, ADIRF, RETREG1, IGFBP5, PRKD1, MTRF1L, FABP6, DSE, NOMO1, CTSL, CORO2B, ZNF175, MYDGF, GJB3, UBE2G2,
TM7SF2, ZNF205, HMOX1, CLTB, ABHD4, RELCH, NAA80, S100A10, LIPA, SNX11, TIMM13, SLC30A1, PHF1, DNPH1, MSRB2, SYTL2, ATP5PF, MED28, LRP10, WDR25, PRG4, HLA-C, ANGPTL4, SLC25A21, RNF13,
KDELR3, TNFAIP1, TMOD2, UGCG, PLD1, TNFRSF10D, SERPINI1, GSKIP, RBKS, LOXL2, ASB13, SERPINE1, ABHD3, DOCK4, TMSB10, SLC61A1, PTPRD, PFDN1, OSCP1, GALT, ABCC5, STK17A, GON7, SERPINB5, PLGRKT,
SLC38A7, TYRO3, CPE, MSX1, OBSL1, PCSK6, F5, RAB5IF, YIPF1, JUN, S100A6, PFDN5, SCNM1, RETSAT, TP53, LPIN1, SERINC1, NAIF1, DBI, RNASET2, PIM3, IRF6, MTPN, ADGRG1, SESN1,
NCOA4, TRIM62, PTRHD1, FGGY, TRAF3IP2, TIMP3, CPN1, RGL3, ZNF264, SHFL, ISL2, ARHGEF10L, FOSB, PCBD2, FBXL15, CDKN1A, FBXL2, ABHD2, FBXW8, ZNF564, DPY30, NRXN3, FAM241B, COA4, CCND3,
LMBRD1, TACSTD2, RCAN1, PFKFB4, TTC9, AGPAT4, UBTD1, TRIAP1, ZRSR2, MYCBP, SLC22A23, MYBPC1, MED10, BOLA1, GALNT18, FGFBP1, ERH, APOBEC3G, CYP4F11, TOMM5, PPCDC

Gene list: INCB 3284
